Gene list: MTDH isoform siRNA GSE59055 mcf7:221
Species: Homo sapiens
Database: Enrichr library MCF7 Perturbations from GEO
Study: GSE59055
Set type: genes differentially expressed in MCF7 cells after a perturbation
Resource: http://www.ncbi.nlm.nih.gov/geo/

Up-regulated or higher (417):
AAMP, AAR2, ABCF2, ACOX2, ACTA1, ACTG2, ADM5, ADPRS, AKAP8L, ALDH1A3, ALKBH2, AMPD1, ANGPTL4, AOC4P, APOD, APOE, AQP3, ARC, ARHGDIB, ARHGEF2, ARL16, ASGR1, ATG101, ATP2B1-AS1, ATXN7L2,
B3GAT3, B4GALNT4, BACC1, BACE2, BBLN, BEST2, BEX2, BMS1P1, BPIFA2, BPIFA4P, BPIFB1, BRMS1, BST2, C1orf122, C1orf162, C2orf78, CA12, CAD, CAMK2N1, CAVIN1, CBR1, CCDC106, CCDC124, CCDC85B, CCDC86,
CCL20, CCL22, CCL26, CCN1, CCN2, CCN5, CD14, CD320, CDK5R1, CDKN1A, CEACAM5, CEBPA, CENPV, CERS1, CHERP, CHPF, CIART, CITED4, CLDN1, CNN2, COA4, COL3A1, COLGALT1, CRTC2, CSTA,
CTSA, CYP1A1, CYP1B1, CYP27A1, DACT3, DAXX, DCXR, DDX28, DDX49, DDX51, DHRS2, DHRS3, DIO3OS, DLX3, DOCK8, DOCK8-AS1, DUS3L, DUSP19, DUSP8, DYNLL1, EDN1, EGR1, EID2, EIF1, EIF4EBP1,
ELOF1, ELOVL3, EMC6, EPAS1, EPOP, ETS2, EXOSC4, FAM107B, FAM124B, FAM43A, FAM89B, FAM90A1, FBXL6, FERMT3, FJX1, FKBP10, FLAD1, FLJ42627, FLNA, FOS, FOSB, FOSL1, FOXD4, FOXD4L1, FOXP1-IT1,
FSTL3, FTSJ3, GADD45A, GADD45B, GAGE12B, GAGE12C, GAGE12H, GAGE2B, GAL, GALR2, GANAB, GARIN4, GDF15, GFUS, GJA1, GPATCH3, GPBAR1, GPRC5A, GPS2, GPX4, GRINA, GUCA1B, H19, H2AC17, H2AC18,
H2AC19, H2AC20, H2AC8, H2BC12, H2BC8, H3-3B, HAUS2, HBEGF, HBZ, HCLS1, HDC, HELZ2, HMOX1, HOXC13, HOXC8, HSD17B7, HSPA1A, HSPA1B, HSPA2, HSPA6, HYPK, IDH2, IER5, IFI27, IFI30,
IFI6, IFIT1, IFIT2, IFITM1, IFITM2, IFITM3, IGFBP3, ILF3-DT, INTS5, IPO13, IQCN, IRF2BP1, IRF7, IRF9, ISG15, ISYNA1, ITCH-IT1, ITGB7, ITPK1-AS1, JARID2-AS1, JPT2, JUN, JUNB, KCTD2, KLF2,
KRT81, LCN2, LGALS3BP, LHX2, LIME1, LMOD3, LOC100128288, LOC613037, LOC729603, LRFN4, LRWD1, LSG1, LSMEM1, LTBR, LY6E, MAFB, MAGT1, MARCKS, MCOLN1, METRN, MGARP, MGP, MICB, MIIP, MIR21,
MIR320A, MIR503HG, MIR611, MPC1L, MPV17L2, MRPL57, MSI1, MTA2, MYDGF, MYEOV, MYH3, NABP2, NACA2, NAGPA, NCAM2, NFYC-AS1, NMB, NOC2L, NOP10, NOP16, NOP2, NPIPB5, NUBPL, OAS1, OGFR,
P2RY11, PARP12, PCGF1, PCSK1N, PDRG1, PEA15, PHLDA1, PHLDA2, PIM2, PLIN2, PNP, POLR1C, POLRMT, POP7, PPIA, PPP1R15A, PRPH, PRR7, PSMG3, PTGES, PYGM, QTRT1, RAI14, RASD1, RASL11B,
RBM38, REC8, RECQL4, REEP6, REM2, RGS16, RHBDD2, RHBDD3, RHBDL2, RHOG, RIN1, RIPK4, RN7SK, RNA18S5, RNA5S9, RND1, RNF25, RPL15, RPP25, RPPH1, RRS1, S100A4, SACK1E, SACK1H, SAP18,
SAT2, SCNM1, SCO2, SERPINH1, SERTAD1, SESN1, SFN, SFT2D3, SGK1, SGSH, SHROOM1, SIK1, SIRT4, SLC19A1, SLC25A34, SLC35C1, SLC52A2, SLC5A8, SLC71A3P, SLU7, SMCR5, SMG8, SNHG11, SNHG15, SNHG17,
SNHG9, SNORA10, SNORA28, SNORA3B, SNORA63, SNORA64, SNORA65, SNORA72, SNORA73A, SNORA74B, SNORA7A, SNORA7B, SNORD104, SNORD110, SNORD14A, SNORD21, SNORD3A, SNORD3C, SNORD3D, SNORD4A, SNORD55, SNORD83B, SNORD95, SRM, SRRT,
SSTR2, SUPV3L1, SURF2, TBL3, TCN1, TFF2, TFPT, TGFBI, THBS1, TIMM44, TIMP3, TMEM106A, TMEM158, TMEM177, TMEM52, TMEM88, TMPRSS2, TNFRSF12A, TNFRSF21, TOR3A, TPRG1L, TRIAP1, TRIB1, TRIM28, TRIM31,
TRIM65, TRMT61A, TSEN54, TUBB2A, TUBB4B, TWNK, TXNIP, TYRO3, UBE2L6, UBL4A, ULBP2, UPF1, UQCC3, USP49, VGF, VMO1, VTRNA1-1, VTRNA1-2, WDR46, WDR74, WNK4, YRDC, ZBTB9, ZNF133, ZNF175,
ZNF202, ZNF213, ZNF223, ZNF296, ZNF394, ZNF408, ZNF513, ZNF574, ZNF579, ZNF593, ZNF600, ZNF768, ZNF77, ZNF786, ZNF860, ZNHIT2, ZYX

Down-regulated or lower (183):
HDGFL3 CAP2 SLITRK6 RHOBTB3 RPL5 OLMALINC AFAP1L2 COL9A2 SPANXC RBL2 SRL BIK SESTD1 CT83 PKIA SLC22A15 CA2 CREB3L2 ZHX2 PJA2 ATOSA EVL SLC16A3 UQCRBP1 GNG12
PDZK1 SLC38A1 ILDR1 WDSUB1 HAT1 TYMSOS MTSS1 TENM3 ASCL1 UBL3 ASB9 PPP1R3C ACO1 SNX24 PRODH INPP4B CXXC5 NMD3 ITPRID2 FBXO8 SYTL5 RHOD C4orf33 CHPT1 ANKRD50
MAP2K6 ANXA2P1 DNAJC12 NDC80 GTF3C3 KIFAP3 EPHX2 LRIG1 MITD1 RNASEH2B SOX2 COL4A5 IFT20 BBX RNF115 LMBR1 SCD FADS1 LPIN1 SLC35A5 METTL25 MAN2B2 LYPD1 HIF1A SASH1
ACKR3 KYNU SPANXD RRM2B TMEM135 SYTL4 HEY2 RASGRP1 CBLB PRR15L SLC2A10 NPEPL1 GRAMD4 LYN PPM1E SPTSSA MSANTD3 SPANXA2 MTMR11 BCO1 UBE2H RDX COBLL1 HS1BP3 LGR4
PAWR ARMCX1 CRACDL ZNF185 SEMA3C VPS37C H2AC6 PHF21A SLC25A40 BCL2L1 SOX21 ZNF679 PTPRK HSPB8 PPP2R2D SCG2 RUMY4 MBNL2 FASN DLG5 PERP RALGPS1 UCA1 VRK2 YEATS4
SGCE PCGF6 TMEM14A ARID5B GULP1 DEPTOR ST6GALNAC2 EPS8 KITLG PRORP MARF1 SPINK13 SPTSSB GPER1 ACVR1 PPP3CA TARP ALPK1 UGT1A6 OIP5 KATNIP ANXA2 MXD4 WASHC3 INSIG1
NECAB1 NSMCE4A RAB31 INHBE TP53INP1 ARHGEF3 FDFT1 KLHL24 ABCC2 C9orf152 ME1 ABCB7 ALG1L1P ZBTB8A HS3ST3A1 UBA3 IGSF3 LDLR TSPAN13 LYPD6B NME7 KCNK1 ANXA1 SREBF1 SPANXA1
COQ2 ATP1A1-AS1 SEL1L3 CDC25C SULF1 NRCAM CAPN9 TRIM2
